Gene set: CRCGN012_HEPG2_24H:A12
Species: Homo sapiens
Database: Harmonizome dataset Carcinogenome Chemical Perturbation Carcinogenicity Signatures
Description: dl-menthol 1.28 um perturbation at 24 h in HEPG2 (Carcinogenome)
Set type: small molecule perturbation
Association: gene-small molecule perturbation associations by differential expression of gene following small molecule perturbation
Measurement: gene expression by L1000 assay

Increased expression (38):
- MYLK (myosin light chain kinase)
- CCDC92 (coiled-coil domain containing 92)
- ABCC5 (ATP binding cassette subfamily C member 5)
- P4HTM (prolyl 4-hydroxylase, transmembrane)
- LCN2 (lipocalin 2)
- CSK (C-terminal Src kinase)
- KIT (KIT proto-oncogene, receptor tyrosine kinase)
- STIMATE (STIM activating enhancer)
- UBQLN2 (ubiquilin 2)
- PEX11A (peroxisomal biogenesis factor 11 alpha)
- CCDC85B (coiled-coil domain containing 85B)
- ADRB2 (adrenoceptor beta 2)
- DHX29 (DExH-box helicase 29)
- BACE2 (beta-secretase 2)
- JADE2 (jade family PHD finger 2)
- C2CD2 (C2 calcium dependent domain containing 2)
- OXCT1 (3-oxoacid CoA-transferase 1)
- IGFBP3 (insulin like growth factor binding protein 3)
- CARMIL1 (capping protein regulator and myosin 1 linker 1)
- SH3D19 (SH3 domain containing 19)
- KLHL9 (kelch like family member 9)
- MTERF3 (mitochondrial transcription termination factor 3)
- TPD52L2 (TPD52 like 2)
- DHDDS (dehydrodolichyl diphosphate synthase subunit)
- PRKX (protein kinase cAMP-dependent X-linked catalytic subunit)
- MOK (MOK protein kinase)
- KCNK1 (potassium two pore domain channel subfamily K member 1)
- SIRT3 (sirtuin 3)
- MLLT11 (MLLT11 transcription factor 7 cofactor)
- GPATCH8 (G-patch domain containing 8)
- ADGRE5 (adhesion G protein-coupled receptor E5)
- RAB31 (RAB31, member RAS oncogene family)
- PIP4K2B (phosphatidylinositol-5-phosphate 4-kinase type 2 beta)
- CYB561 (cytochrome b561)
- TALDO1 (transaldolase 1)
- TBC1D10C (TBC1 domain family member 10C)
- EZH2 (enhancer of zeste 2 polycomb repressive complex 2 subunit)
- RIC8A (RIC8 guanine nucleotide exchange factor A)

Decreased expression (23):
- DNM1L (dynamin 1L)
- COG2 (component of oligomeric golgi complex 2)
- TM9SF3 (transmembrane 9 superfamily member 3)
- ISOC1 (isochorismatase domain containing 1)
- MAPK13 (mitogen-activated protein kinase 13)
- TLE1 (TLE family member 1, transcriptional corepressor)
- CRELD2 (CRELD disulfide isomerase 2)
- TUBB6 (tubulin beta 6 class V)
- UGDH (UDP-glucose 6-dehydrogenase)
- ZNF586 (zinc finger protein 586)
- PPP1R13B (protein phosphatase 1 regulatory subunit 13B)
- SNCA (synuclein alpha)
- WDR7 (WD repeat domain 7)
- TCTN1 (tectonic family member 1)
- NVL (nuclear VCP like)
- TGFB3 (transforming growth factor beta 3)
- CD320 (CD320 molecule)
- RPS6KA1 (ribosomal protein S6 kinase A1)
- RAI14 (retinoic acid induced 14)
- TOMM34 (translocase of outer mitochondrial membrane 34)
- ZBTB22 (zinc finger and BTB domain containing 22)
- ZNHIT2 (zinc finger HIT-type containing 2)
- CCNB2 (cyclin B2)
